Organism: Rattus norvegicus
Source: Enrichr library DrugMatrix
Set type: genes differentially expressed in rat or human cells and tissues after a compound
Resource: https://ntp.niehs.nih.gov/drugmatrix/

Up-regulated or higher (291):
Uqcrc2, Pfdn5, Hp, Cyb5a, Atp6v1a, Slc10a1, Ola1, Nsun2, Psmd2, Lgals8, Mrpl17, Rps20, Pef1, Cct2, RGD1565157, Shfl, Gdi2, Gda, Gnpnat1, Ces1c, Mvd, Gclc, Rps15, Tgoln2, Psmd3,
Gsr, Mif, Psmc2, Srm, Nme1, Orm1, Irak1, Pebp1, Rpl39, Psma5, Sec11a, Bkgd, Rps10, Cth, Ndufv2, Psme4, Psmc4, Zwint, Psmd5, Usp5, Cyp2c6, Tpt1, Akr1c14, Rbis, Akr1a1,
Abcc2, CES5, Ppa1, Acads, Nedd8, Mrps30, Apoa1, Mlec, Prps1, Psmb7, Pnpt1, Cltc, Yipf5, Rexo2, Clu, Tmem205, Psmd6, Cd14, Psmc5, Bet1, Usp14, Tubb4b, Copb2, Rab11a, G0s2,
Tmed2, Npepl1, Mgst1, Cidea, Ugdh, Atp5mc1, Ndfip1, Hmgn3, RGD1564906, Cmbl, Serpina3m, Tbce, Ptgr1, Gcgr, Idi1, Ninj1, Alas1, Rpl6, Ccs, Acsm2, Nae1, Plin3, Hspb8, Pcbp1, Nr1h3,
Rnf10, Tmem41a, Tmem134, Psmd4, Gsta2, Prdx1, Bsg, Cyp51, Psmd11, Tmem14c, Chordc1, Tmed9, Hadhb, Tmem150a, Abcc3, Psma4, Psmc1, Prelid1, Psma2, Comt, Ppif, Apoa2, Hspe1, Ran, Tcp1,
Dohh, Icam1, UGT1A6, Ssr2, Lamtor1, Gpx2, Blzf1, Rpsa, Azgp1, Creg1, Osbpl9, Eif5, Cyp3a23-3a1, Pgam1, Tmem223, Pls3, Nipsnap1, Cdh1, Fabp1, Ephx1, Mfn2, Marchf6, Ubl3, Fabp2, Psmd13,
Rnf139, Hnrnpk, Nqo1, Slc25a3, Sc5d, Esd, Stbd1, Gstp1, C10h5orf15, Pbld1, Pon1, Rbbp7, Ccdc47, Calm3, Maob, Aldh3a2, Degs1, Usp18, Sod2, Immt, Ap2m1, Stard10, Ppm1a, Serp1, Haao,
Tardbp, Gstt3, P4hb, Stt3b, Fkbp1a, Nit1, Cert1, Ugt2b15, Slc22a18, Sult1e1, Abcb11, Txn1, Nudt7, Rab5if, Spcs3, Hsd3b7, Isyna1, Ttn, Selenbp1, Krcc1, Grhpr, Mdh2, Alad, Psma1, Fmo5,
Prkci, Psmb3, Mal2, Enpep, Me1, LOC120102456, Cmpk1, Cavin3, Tmem97, Rheb, Ephx2, Selenof, G3bp2, Atp6ap2, Hmgcr, Ubqln1, Pgrmc1, Cycs, Acsl4, Psmd12, Srsf5, Rad23b, Psmb4, Cyp7a1, Lyplal1,
Aox1, Rack1, Akr1d1, Slc40a1, Decr1, Tsku, Fam91a1, Ddc, Ftcd, Exosc4, Reep6, Tm9sf2, Lrpprc, Bola3, Acaa1b, Tfrc, Osgin1, Eif2s1, Fads1, Dpp4, C1qbp, Sccpdh, Msmo1, Abcb6, Manba,
Ncln, Itpa, Cyp3a18, Acox1, Rps17, Ak3, Tpsb2, Afg3l2, Kdelr2, Mrps7, Slc22a1, Arl1, Vdac2, Trappc6a, Mcrip2, Ces1e, Cyp2c22, Hmgn1, Lypla1, Tfam, Ltap1, Hprt1, Eci3, Rps8, Vdac3,
Dnajc3, Nme2, Bcap31, Uso1, Gclm, Hspa5, Hikeshi, Trappc13, Pitrm1, Slc48a1, Serpina10, Fem1b, Akr7a3, Gstm1, Gsta3, Slc3a2

Down-regulated or lower (309):
Apoe, Etfb, Hspa8, Med1, RGD1561181, Fcna, Churc1, Cdc50a, Dcxr, Ndufb7, Cdc42, Klf6, Acsl1, G6pc1, Npc2, Serpina3c, Cul3, Pmvk, Aadac, Dnajc15, Sdf4, Pemt, Lamp2, Uqcrh, Inhbe,
Pnp, Sf3b2, Tyrobp, Tmem176a, Crot, LOC679725, Itih4, Col4a1, Tat, Ctdsp1, Banf1, Tob2, S100a16, Srd5a1, Hacl1, Bckdhb, RT1-Da, Diaph1, Lias, Gbe1, Lcat, Msrb1, F10, Sert1, Os9,
Sod1, Dio1, Rbp1, Jun, Cideb, Pnrc1, Plpp3, Dnase1l3, Nupr1, Rps11, Faap24, Btg2, Ppdpf, Cdo1, Serpini2, Slc22a7, Mpst, Rpl12, Mat1a, Plg, Eef1b2, Mtch2, Ang, Mfsd2a, Alb,
Txnip, Rps19, Smim14, Nop53, Hnrnpm, Abhd8, Khk, Ankrd13c, Crem, Atp5mc2, Tmbim6, Smagp, Adipor2, Dgat2, Sdc2, Cops6, Sdhb, Carhsp1, Mrps5, Pgk1, Fcgrt, Wfdc2, Fads2, C9, Perp,
Echdc2, Mmp2, Anapc11, Dapk1, Papss2, Fmo1, Atp5mc3, C3, Rnase4, Ndufs7, Adtrp, Lipc, Inmt, Zfp36l1, Slc34a2, Pacc1, Hao2, Ca3, Serping1, Pabir1, Cxcl12, Fetub, Slpi, Macrod1, Insig2,
Zfp354a, Ube2b, Pigr, Kmt2b, Ldha, C4bpb, Klf9, Prodh1, Apcs, Ghdc, Gckr, Mrpl28, Slc25a25, Selenop, C1qa, Ndufb5, Depp1, Serpind1, Use1, Mrpl27, Egfr, Polg2, Apoa5, Son, Cd74,
Rpl32, Sparc, Hrg, Ubl4a, Aif1, Tagln2, Chka, Reln, Gnmt, Chst10, C4bpa, Cpt1a, Pitpnb, Smad5, Prph, Pkdcc, Pttg1ip, Clec4f, Mgat3, Pkig, H1f0, C1qb, Vps51, Capn15, Cpb2,
A2m, Cela1, Mpp1, Clpx, Otc, Stap2, Nptxr, Sds, Urah, Csad, Upb1, Mtarc2, Cyp4f6, SULT1C1, Sars1, Acox2, Spp2, Cyp2a2, Cp, Tacr1, Cyp1a2, Rarres2, Ahcy, Alas2, Cd302,
Gys2, Polr2i, Ccl6, Mpc1, Atp1b1, Mrpl41, Pecr, Rps3a, Hsd17b6, Stat3, Cxxc5, Pccb, Gck, Pah, Nrep, Ibsp, Retsat, Rps6, Zfand6, Hal, Pklr, Kctd6, Dram2, Araf, Ldhal1,
Serpina3n, Tmem256, Stac3, Pgap6, Jchain, Napa, Mrps23, Tln2, Hmga2, Mgat4b, Cyp2c11, Park7, Ndufb10, Flna, Dpys, Ctsf, Ugp2, Glod5, Stmn1, Slco2b1, Cyp2e1, Vtn, Pex19, Itih3, RGD1565889,
Cnppd1, Nlgn2, Csrp1, Cops9, Bzw1, Gc, Ndufb11, Atp5f1a, Acadl, Ssna1, Isca2, Mbl1, Atp5mf, Rpl10, Fahd2a, Arf5, Ppp1r3c, Sult1a1, Herpud1, Fabp7, Mrpl30, Babam2, Wbp1l, Adora3, Pxmp2,
Rpl23, Cfi, Col18a1, Apoc1, Abhd2, Popdc2, Acadm, Pck1, Nr1h4, Kynu, Tsc22d1, Oaf, Scp2, Ypel3, Amacr, Atf3, Adh1c, Agt, Ifrd1, Asic3, Micos10, Avpr1a, Glul, Cdh17, Dlc1,
HSD3B, Slc38a2, Fasn, C1qc, Ndufb8, Map2k5, Mrfap1, Mrps35, Abcc6

Set: Clonazepam-2500 mg/kg in CMC-Rat-Liver-5d
